Cerivastatin-7 mg/kg in Corn Oil-Rat-Liver-5d
Rattus norvegicus, Enrichr library DrugMatrix

Set type: genes differentially expressed in rat or human cells and tissues after a compound
Resource: https://ntp.niehs.nih.gov/drugmatrix/

Up-regulated or higher (307):
Mrps23, Sc5d, Rcl1, Slc6a13, Gsap, Hpn, Epcam, Cnpy3, Psma4, Fasn, Vdac2, Gpx2, Mrps7, Klf6, Arl2bp, Nherf1, Oasl, Serping1, Lbp, Slc25a25, Stat2, Sptbn1, Pnrc1, Med1, Sgta,
Vps25, Tmem14c, Cmtr1, Rarres2, Lurap1l, Odc1, Atp5f1d, Mfsd2a, A2m, Pbld1, Apol9a, Sub1, Lgals3bp, Fmo5, Acss2, Comtd1, Itih3, Ahcy, Rabep1, Cyp7a1, Pla1a, Mpnd, Usp18, Sdf4, Nfe2,
Gpx3, Ephx2, Serpina3n, Serpina10, Sp110, Mat1a, F5, Ctsf, Hacl1, Nrbp2, Btg2, Ebp, Son, Depp1, Bsg, Hspa8, Rnf114, Reep6, Apoa1, Ldha, Ttc1, Tmem176a, LOC679725, Cdh17, Vmp1,
Cpn1, Tagln2, Gpnmb, Tcea3, Nedd8, Cnp, F10, Smpd1, Idi1, Kdelr1, Mrps12, Helz2, Mvk, Gmppa, Pitpnb, Cxcl9, Xylb, Cox7a2l, Ntmt1, Hmgcr, Secisbp2l, Psma5, Rab11a, Acadl, Rnaset2,
Npc2, Psmb9, Nsdhl, Tgm2, Vkorc1, Tmem256, P2ry2, Decr1, Psmd3, Hp, Pfdn5, Ddx24, Sar1b, Popdc2, Psmd13, Pip4p1, Eif3g, Ctsl, Vtn, Eef2, Pemt, Rsad2, Cavin3, Cyb5b, Pnpla2,
Tbca, Smim14, Tmed9, Adh1c, Dnajc15, Cd63, Trappc6a, Stap2, C3, Dhdds, Pmvk, Napa, Sod2, Cope, Tmed10, C4bpa, Pecr, Iah1, Ninj1, Mvd, Plin3, Nudt4, Clu, Sigmar1, C4bpb,
Cyp17a1, Yipf1, Sephs2, Txndc15, Fam98a, Rps15, Itih4, Nlgn2, Atf3, Psme1, Dnpep, Slc38a2, Gys2, C9, Gnmt, Isyna1, Apoe, Cd302, Fabp2, Fth1, Rps10, Enc1, Nit1, Fads1, Arpin,
Psme2, Samd9, Serpina11, Rtcb, Agpat2, Emc10, Col18a1, Asgr1, Slc39a4, Rps6, Slc25a10, Ndufs7, Apoa5, Scarb1, Lss, Chac1, Mbd3, Nme2, Pgp, Ets2, Pck1, Cops4, Shfl, Tmem97, Eif4a1,
Psmc4, LOC100910973, Dnajc3, Use1, Myh9, S100a16, Proc, Rrbp1, Pdia5, Comp, Cpt1a, Psmb3, Amigo3, Pmm2, Tmem254, Dcn, Lamp1, Hexa, Pcolce, Clk4, Upb1, Orm1, Pnp, Rpl12, Psmd4,
Erlin1, Fam76a, Aacs, Mbl1, Tprg1l, Ldhal1, RGD1565157, Psmb7, Copb2, HSD3B, Acaa2, Rbis, Plac8, Fkbp11, Irf9, Gda, LOC690768, RGD1561181, Rps20, Psma6, RGD1563521, Hsd17b7, C5h1orf50, Acsm2, Atp1b1,
C2, Hspb8, C13h1orf115, Abhd2, Psmc2, Pttg1ip, Fads2, Rab17, Jagn1, Msmo1, Slc4a4, Ppp2ca, Mtus1, Samm50, Txn1, Acly, Plbd2, Anpep, Sqle, Ssr2, Psmb10, Glod5, Oas1k, Ap2m1, Irf7,
Rdh11, Tyrobp, Wfdc2, Pold4, Cpt2, Tm4sf4, Ccl6, Stat3, Copz1, Akr1a1, Cp, Taldo1, Sult1e1, Ube2l6, Glyatl2, Gng13, Fgb, Plpp2, Cyp51, Rps19, Cyp8b1, Ifit3, Cfi, Lcn2, Rpl10a,
Trex1, Sult1a1, Slc22a18, Inmt, Fdft1, Lhpp, Aspg

Down-regulated or lower (293):
Aadac, Aadat, Abat, Abcb11, Abcc6, Acaa1b, Acadm, Acat1, Acox1, Acsl1, Acsl4, Acy1, Adhfe1, Adi1, Adss2, Auh, Akr1c14, Akr1d1, Akr7a3, Alad, Alas2, Alb, Aldh3a2, Aldh6a1, Anapc11,
Ang, Anxa1, Aox1, Apcs, Apoa2, Apoc1, As3mt, Atp5f1a, Atp5f1c, Atp5mc1, Atp5mc2, Atp5mc3, Avpr1a, Baat, Bcap31, Bckdhb, Bet1, Bkgd, Btf3, Bzw1, Ca3, Calm2, Cd14, Cd1d1, Cd74,
Cdc42, Cdc50a, Cdh1, Cdip1, Cdo1, Cebpa, Cela1, Cept1, Ces1c, Ces1e, Cisd1, Clpx, Cmbl, Comt, Cox5a, Cpb2, Cpq, Creg1, Crot, Cth, Ctsc, Cxcl12, Cyb5a, Cycs, Cyp1a2,
Cyp2a2, Cyp2c11, Cyp2c22, Cyp2c6, Cyp2e1, Cyp2f4, Cyp3a18, Cyp3a23-3a1, Cyp4f6, Dab2ip, Dcxr, Ddc, Dgat2, Dhrs3, Dhtkd1, Dio1, Dnase1l3, Dpys, Ece1, Echs1, Eef1b2, Egfr, Ehhadh, Ei24, Eif5,
Enpep, Enpp2, Ephx1, Etfb, Ethe1, Fabp1, Fabp7, Fbp1, Fcna, Fetub, Fh, Fmc1, Fmo1, Ftcd, Furin, G0s2, G6pc1, Gamt, Gbe1, Gc, Gckr, Gclc, Gdi2, Gjb1, Gk,
Glul, Gnpnat1, Grhpr, Gsta2, Gstm1, Gsta3, Gstt3, Gucy1b2, Hacd2, Hao2, Herpud1, Hibadh, Hmga2, Hsd17b2, Hsd17b6, Hspa5, Hspe1, Ibsp, Icam1, Ier2, Il1rap, Insig2, Isca2, Ivd, Kank1, Khk,
Kmo, Kynu, Lamtor2, Lcat, Lipc, LOC100125365, LOC120101643, LOC685548, Lrp1, Ltap1, Lypla1, Mal2, Maob, Map2k5, Marchf6, Mcee, Mgat4b, Mgst1, Mif, Mpc1, Mrfap1, Mrpl15, Mrpl53, Mrps35, Mst1,
Mtarc1, Mtarc2, Mtch2, Naxe, Ndufb5, Ndufb7, Ndufs2, Ndufv2, Nfe2l2, Nipsnap1, Nit2, Nlrp6, Npm1, Nptxr, Nqo1, Nrep, Nt5e, Nudt7, Nupr1, Osgin1, Otc, Pah, Pcbp1, Pdia3, Pdia4,
Pgk1, Pgrmc1, Phb2, Pigr, Pklr, Plg, Pon1, Pon2, Ppa1, Ppp1r3c, Prdx1, Prg2, Prkd3, Prph, Psmb4, Psmg1, Pts, Pxmp2, Qprt, Rbp1, Reln, Retsat, RGD1564906, RGD1565889, Rida,
Rmnd5a, Rnase4, Rnls, Rpl10, Rpl23, Rpl32, Rpl35a, Rpl39, Rps11, Rps17, Rps3a, Rps8, RT1-Da, S100a9, Sccpdh, Sdc2, Sdhb, Sdhd, Selenop, Serp1, Serpina3c, Serpina3m, Serpind1, Shmt2, Slc10a1,
Slc16a1, Slc22a1, Slc25a30, Slc27a2, Slc2a2, Slc37a4, Slc39a8, Slco1a1, Slco2b1, Snrnp25, Snx3, Sod1, Sparc, Spcs3, Srsf5, St3gal6, Stac3, Suclg1, SULT1C1, Sult2a1, Sumo3, Tcp1, Tgoln2, Timm10, Tm9sf2,
Tmcc2, Tmed2, Tmem205, Tpt1, Tram1, Trap1, Tubb4b, Txnip, Ugdh, Ugp2, UGT1A6, Ugt2b15, Uqcrh, Urah, Xpo7, Zfand6, Zfp36l1
